Organism: Homo sapiens
Source: Harmonizome dataset CM4AI KOLF21J CRISPRi Gene Perturbation Atlas
Set type: gene perturbation
Association: gene-gene perturbation associations by differential expression of gene A following perturbation of gene B
Measurement: gene expression by RNA-seq

Increased expression (334):
ZNF517, RAB9B, ALOX12, SLC46A1, PRICKLE3, IRAK2, DPEP1, RUNDC3B, DRICH1, OR10A2, SLC25A48, NME8, EHHADH, CLSTN2, FN3K, ABCF3, ROBO3, TRH, PIGA, FER1L6, FOXL2, HRH3, RHOXF2B, BTN3A1, ADCYAP1R1,
IL11RA, HTR6, FGF20, EQTN, SMN2, CHRND, CHRNG, SLC26A6, TRIL, COL8A1, ADH1A, HARBI1, SERTM1, HES2, STEAP4, ZNF34, LHX6, MIXL1, PCDHGA11, TMEM221, ZNF485, ZC2HC1B, VPREB3, EPSTI1, ZNF774,
ASCL5, SPON2, CORO2B, MYCT1, ZNF234, C16orf89, NDUFA9, RGL4, OXTR, ZNF610, PHYHIPL, NPIPA2, LBX2, GRIN2C, ADH6, MPL, PTGS2, IKZF2, JAM2, TNS1-AS1, PANK4, FKBP2, ZNF527, MGAT4B, SH2D2A,
CSGALNACT1, LMNTD1, PPP1R17, WDR64, PROZ, ASB2, BDKRB2, TMEM190, GCSAM, KDM4C, ZNF71, ACAP3, CRIPTO3, LINC02798, H3C6, SHISAL2A, MUCL3, CMKLR2, H2BC11, LRMDA, DNAI3, RTL5, POGLUT3, H4C1, ODAD1,
CCDC9B, ACP3, REP15, LAMA3, CSAG3, TMEM231, CATSPERD, OLAH, AXDND1, PEX12, TSGA10IP, NXPE2, IFIT5, PTPRE, MTNR1A, ACOT6, SLC4A10, CPNE5, KLF14, GUCA1B, HCN3, S1PR3, MROH5, KIAA1614, BEST4,
GPR85, ST3GAL1, MTMR11, PGLYRP1, GJD3, SPDYE17, CCK, CFAP43, SLC9A2, ZNF23, PDE1A, PRKCD, OVGP1, RPA2, C22orf42, DGCR6, RABIF, ZNF548, ZNF543, MKRN1, IL20RA, ARG1, NPHS1, BCL2L2, PSKH2,
COX6C, P2RY11, MUC16, GET4, SLC9B1, TFAP2E, PDCL2, EBF4, CCDC158, RND1, GNA15, CLC, TTLL10, ZNF546, EFCAB5, SV2B, LYG2, ZDHHC11B, LAYN, SERPINA5, HELT, TMPPE, CDH26, GPHA2, KCTD17,
LDLRAD3, RBPJL, SPATA18, OPTC, GPRC6A, RSPH9, SP140L, CEND1, NKAIN4, PATL2, CD247, PLCD1, CDK20, MYO3B, CHRNA9, DAAM1, DCX, SLC4A5, CYP3A5, ARL9, C7orf33, GDPD2, KIFC3, SIGLEC10, RNF207,
FERMT3, GJC2, DPEP3, TMEM154, ZXDB, SULT1C2, AURKC, NUTM2E, ZNF211, ACSM1, TMEM150C, PNMT, ADGRF3, CTNS, CD177, REEP1, PEX11B, RAB3IL1, PTGDS, LAG3, TMEM213, DUSP28, CPTP, ZNF382, POU5F2,
PHYHD1, CCDC7, VPS37D, MOXD1, ZNF311, OR14A16, PPEF1, MAFB, CDKL3, SPHK2, EXOC4, NME3, DCUN1D2, ZFHX2, HPF1, HSPG2, ASL, FAM162A, CLU, GCN1, DOCK6, SCAF8, TBCK, EML2, RGS10,
LAMTOR1, PRIM1, MAGED1, CHAF1B, MMS22L, ANKLE2, ZNF766, SEC61G, ATP7B, ONECUT1, RNF44, COX15, OXR1, GIGYF1, METTL27, SUV39H1, H1-0, ZNF19, SPMIP2, GPR39, PCLAF, REC8, MFSD11, AGPAT4, JUN,
CDK5R1, RCBTB2, RRM2, TBCCD1, MYBL1, LDAH, TLL2, ERV3-1-ZNF117, C16orf46, SUPT3H, CCDC183, ABHD16A, ATXN3, DPH2, PLEKHA6, PRADC1, PEG10, NKRF, MROH9, GDAP1, CENPC, SUPT5H, STS, DNAH11, TBCD,
CLEC16A, GAB1, CDCA2, FAM111B, GEM, CHST10, CPA6, SAP30BP, UHRF1, CD72, TXNL4B, TMEM214, LRFN2, RPGR, RNFT2, TMEM74B, LPIN3, COL2A1, PBK, CCDC149, POR, RALGAPA2, SLC35D4, CCDC77, GALNT7,
GTF3C3, ORC1, SCLY, AHI1, SNRNP35, ENTPD4, CACFD1, TMEM232, ATRAID

Decreased expression (162):
MBOAT1, INTS12, ZRANB1, SYNJ2BP, SQSTM1, DET1, PYGL, CEP76, JPH3, CLTCL1, AP3M2, SH2D3A, MAPK10, ZNF3, RAB15, MTFMT, C2CD3, ZNF655, PHF13, RIPK1, UBE2J1, GMDS, INAVA, DPH7, NOB1,
RBFOX3, SHANK2, SPATS2L, GAL3ST3, SGK3, WBP2, HYCC1, AURKA, REX1BD, SGCB, CXCL6, GRID2IP, CSAD, RNF13, PARVA, JOSD1, FADS3, RELB, SPRY3, SEMA4B, UCK2, PCCA, COX11, C15orf40, GDAP2,
ASPM, GNA11, TRAIP, C11orf24, NR1H3, ZNF318, TRIM11, ZNF646, KIF24, APIP, PAQR9, LRRC37A3, NEMP1, TMOD2, LYSMD3, SPIN2B, BPNT1, SRSF12, CAV3, PAN3, AAR2, AP3D1, PAK1IP1, FHOD3, RHOQ,
GRIN2D, POP4, SLC16A12, SF1, NAA30, CDCA5, CHTF18, ZNF273, ARHGEF1, C1orf52, TRUB1, ENTREP3, TSPAN31, PPP6R1, GPR19, COPS9, CNOT6, PSMD9, TENT4B, ARL2, HNRNPL, POM121, CTNNB1, MAGED2, SCG5,
ERCC3, KDM3B, NGDN, SECISBP2L, OPA1, IL1RAP, FSD1, STK16, EFNB2, WARS2, RRAS, MSRA, KXD1, NUDT2, CNGA1, CAPRIN1, HSPD1, WDR86, BPNT2, PKN1, SLC26A2, MYO19, GABBR1, PRKX, COMMD10,
HMOX1, PCMTD1, CLIC1, CD63, HMGCR, UQCRC2, KATNA1, CCT2, PRDM15, WNK3, CHSY3, FTH1, ARL6IP6, FKBP11, SLC9A6, ARSK, TEAD3, CELF5, ATXN10, DHCR7, LNX2, IFT52, TBC1D9B, CCDC85C, WBP4,
CCDC30, ARL8A, NPIPB5, MYPOP, COMTD1, DEDD2, NCAM2, RHOBTB2, DNAJB4, ANGEL1, RBM15, RNF167

Gene set: RNPS1
RNA binding protein S1, serine-rich domain. This gene encodes a protein that is part of a post-splicing multiprotein complex involved in both mRNA nuclear export and mRNA surveillance. mRNA surveillance detects exported mRNAs with truncated open reading frames and initiates nonsense-mediated mRNA decay (NMD). When translation ends upstream from the last exon-exon junction, this triggers NMD to degrade mRNAs containing premature stop codons. This protein binds to the mRNA and remains bound after nuclear export, acting as a nucleocytoplasmic shuttling protein. This protein contains many serine residues. Several transcript variants encoding different isoforms have been found for this gene. [provided by RefSeq, Nov 2013] (NCBI Entrez Gene Database, 10921)
